Organism: Homo sapiens
Source: Enrichr library LINCS L1000 Chem Pert
Set type: genes differentially expressed after treatment with a drug or compound
Resource: https://clue.io/

Up-regulated or higher (31):
DLK1, TFF3, FABP5, WFDC1, CXCR4, SLC4A4, SCGB2A1, TCN1, RCN1, NDRG1, ELF3, LEF1, CD36, SERPINA1, JUN, SERPINB13, SPON2, TUSC3, PTGDS, SCGB1D2, FGFR3, DUSP1, ABCA8, SERPINB4, MME,
ADRB2, ENPP2, DCXR, IFI27, SERPINB3, KRT5

Down-regulated or lower (7):
AURKA, EFEMP1, OPN3, PLAAT3, RBPMS, ST6GAL1, VGLL1

Gene list: LJP005 BT20 3H-PF-431396-1.11
